# vincristine_SNU-423

Organism: Homo sapiens
Source: Harmonizome dataset Tahoe Therapeutics Tahoe 100M Perturbation Atlas
Set type: drug perturbation
Association: gene-drug perturbation associations by differential expression of gene following drug perturbation
Measurement: gene expression by RNA-seq

vincristine perturbation in SNU-423 cell line (Tahoe Therapeutics)

Increased expression (100):
- MYH9 (myosin heavy chain 9)
- LDHA (lactate dehydrogenase A)
- HSP90AB1 (heat shock protein 90 alpha family class B member 1)
- SOD2 (superoxide dismutase 2)
- DCBLD2 (discoidin, CUB and LCCL domain containing 2)
- TRIO (trio Rho guanine nucleotide exchange factor)
- AKAP12 (A-kinase anchoring protein 12)
- RPS4X (ribosomal protein S4 X-linked)
- HDAC9 (histone deacetylase 9)
- IGFN1 (immunoglobulin like and fibronectin type III domain containing 1)
- HSP90AA1 (heat shock protein 90 alpha family class A member 1)
- FTH1 (ferritin heavy chain 1)
- STC1 (stanniocalcin 1)
- EEF2 (eukaryotic translation elongation factor 2)
- MSN (moesin)
- SERPINE1 (serpin family E member 1)
- COL6A3 (collagen type VI alpha 3 chain)
- SPTBN1 (spectrin beta, non-erythrocytic 1)
- NAV2 (neuron navigator 2)
- DST (dystonin)
- ABL2 (ABL proto-oncogene 2, non-receptor tyrosine kinase)
- GAPDH (glyceraldehyde-3-phosphate dehydrogenase)
- NAMPT (nicotinamide phosphoribosyltransferase)
- PLIN2 (perilipin 2)
- CANX (calnexin)
- AHNAK (AHNAK nucleoprotein)
- RPL3 (ribosomal protein L3)
- ANKRD1 (ankyrin repeat domain 1)
- APLP2 (amyloid beta precursor like protein 2)
- RND3 (Rho family GTPase 3)
- PLOD2 (procollagen-lysine,2-oxoglutarate 5-dioxygenase 2)
- ITGA2 (integrin subunit alpha 2)
- PABPC1 (poly(A) binding protein cytoplasmic 1)
- VEGFA (vascular endothelial growth factor A)
- CALR (calreticulin)
- ITGB1 (integrin subunit beta 1)
- ANXA2 (annexin A2)
- P4HA1 (prolyl 4-hydroxylase subunit alpha 1)
- IL1RAPL1 (interleukin 1 receptor accessory protein like 1)
- APP (amyloid beta precursor protein)
- NDRG1 (N-myc downstream regulated 1)
- ZBTB38 (zinc finger and BTB domain containing 38)
- BASP1 (brain abundant membrane attached signal protein 1)
- EIF3A (eukaryotic translation initiation factor 3 subunit A)
- RUNX1 (RUNX family transcription factor 1)
- ERRFI1 (ERBB receptor feedback inhibitor 1)
- JMJD1C (jumonji domain containing 1C)
- FNDC3B (fibronectin type III domain containing 3B)
- PGK1 (phosphoglycerate kinase 1)
- SMAD3 (SMAD family member 3)
- MAP1B (microtubule associated protein 1B)
- ENO1 (enolase 1)
- USP9X (ubiquitin specific peptidase 9 X-linked)
- PCBP2 (poly(rC) binding protein 2)
- FN1 (fibronectin 1)
- BNIP3 (BCL2 interacting protein 3)
- MT1X (metallothionein 1X)
- AKAP9 (A-kinase anchoring protein 9)
- EGR1 (early growth response 1)
- TMSB4X (thymosin beta 4 X-linked)
- ARRDC3 (arrestin domain containing 3)
- MX1 (MX dynamin like GTPase 1)
- ETS1 (ETS proto-oncogene 1, transcription factor)
- NEDD4L (NEDD4 like E3 ubiquitin protein ligase)
- OPTN (optineurin)
- ICAM1 (intercellular adhesion molecule 1)
- EIF4G2 (eukaryotic translation initiation factor 4 gamma 2)
- ZNF292 (zinc finger protein 292)
- UBA6 (ubiquitin like modifier activating enzyme 6)
- TPM3 (tropomyosin 3)
- RAB7A (RAB7A, member RAS oncogene family)
- CDCP1 (CUB domain containing protein 1)
- ATP2B4 (ATPase plasma membrane Ca2+ transporting 4)
- CREB5 (cAMP responsive element binding protein 5)
- PPARD (peroxisome proliferator activated receptor delta)
- KLF6 (KLF transcription factor 6)
- LRRFIP1 (LRR binding FLII interacting protein 1)
- PPFIBP1 (PPFIB scaffold protein 1)
- MKI67 (marker of proliferation Ki-67)
- SFTPA2 (surfactant protein A2)
- HSPA8 (heat shock protein family A (Hsp70) member 8)
- MXI1 (MAX interactor 1, dimerization protein)
- SFRP1 (secreted frizzled related protein 1)
- ELL2 (elongation factor for RNA polymerase II 2)
- EDIL3 (EGF like and discoidin domains 3)
- SNX9 (sorting nexin 9)
- TXNIP (thioredoxin interacting protein)
- UBC (ubiquitin C)
- RAI1 (retinoic acid induced 1)
- GOLGA4 (golgin A4)
- LAMP2 (lysosome associated membrane protein 2)
- OGA (O-GlcNAcase)
- MICAL2 (microtubule associated monooxygenase, calponin and LIM domain containing 2)
- STAT1 (signal transducer and activator of transcription 1)
- FXR1 (FMR1 autosomal homolog 1)
- ATXN1 (ataxin 1)
- YWHAZ (tyrosine 3-monooxygenase/tryptophan 5-monooxygenase activation protein zeta)
- FLNA (filamin A)
- YBX1 (Y-box binding protein 1)
- AKAP13 (A-kinase anchoring protein 13)

Decreased expression (100):
- TPT1 (tumor protein, translationally-controlled 1)
- IER3 (immediate early response 3)
- IGFBP3 (insulin like growth factor binding protein 3)
- RPL35A (ribosomal protein L35a)
- RPL37A (ribosomal protein L37a)
- PTMA (prothymosin alpha)
- RPS24 (ribosomal protein S24)
- HSPA5 (heat shock protein family A (Hsp70) member 5)
- VIM (vimentin)
- RPL31 (ribosomal protein L31)
- FRMD4A (FERM domain containing 4A)
- HLA-B (major histocompatibility complex, class I, B)
- RPS27A (ribosomal protein S27a)
- RPL38 (ribosomal protein L38)
- PDE10A (phosphodiesterase 10A)
- CADM1 (cell adhesion molecule 1)
- RPS13 (ribosomal protein S13)
- RPS23 (ribosomal protein S23)
- RPS8 (ribosomal protein S8)
- RPLP2 (ribosomal protein lateral stalk subunit P2)
- RPL23 (ribosomal protein L23)
- ZMYND8 (zinc finger MYND-type containing 8)
- KCNMA1 (potassium calcium-activated channel subfamily M alpha 1)
- CTSD (cathepsin D)
- IQCJ-SCHIP1 (IQCJ-SCHIP1 readthrough)
- TMEM132D (transmembrane protein 132D)
- SCD (stearoyl-CoA desaturase)
- ENO2 (enolase 2)
- RPL36A (ribosomal protein L36a)
- WSB1 (WD repeat and SOCS box containing 1)
- RPL9 (ribosomal protein L9)
- COL1A1 (collagen type I alpha 1 chain)
- FTL (ferritin light chain)
- VCL (vinculin)
- RPS29 (ribosomal protein S29)
- EGFR (epidermal growth factor receptor)
- PAPPA (pappalysin 1)
- EXT1 (exostosin glycosyltransferase 1)
- RABGEF1 (RAB guanine nucleotide exchange factor 1)
- SPARC (secreted protein acidic and cysteine rich)
- TBCA (tubulin folding cofactor A)
- FRMPD4 (FERM and PDZ domain containing 4)
- RPS15 (ribosomal protein S15)
- HLA-A (major histocompatibility complex, class I, A)
- RPS25 (ribosomal protein S25)
- CLMP (CXADR like cell adhesion molecule)
- P4HA2 (prolyl 4-hydroxylase subunit alpha 2)
- EFNA5 (ephrin A5)
- INTS6 (integrator complex subunit 6)
- SOX5 (SRY-box transcription factor 5)
- PTP4A2 (protein tyrosine phosphatase 4A2)
- GRIN2A (glutamate ionotropic receptor NMDA type subunit 2A)
- FBXO11 (F-box protein 11)
- NT5C2 (5'-nucleotidase, cytosolic II)
- RPL7A (ribosomal protein L7a)
- DLG1 (discs large MAGUK scaffold protein 1)
- KPNB1 (karyopherin subunit beta 1)
- QKI (QKI, KH domain containing RNA binding)
- RPS3 (ribosomal protein S3)
- RAI14 (retinoic acid induced 14)
- PDE4D (phosphodiesterase 4D)
- RPL28 (ribosomal protein L28)
- AKT3 (AKT serine/threonine kinase 3)
- RPS16 (ribosomal protein S16)
- STC2 (stanniocalcin 2)
- RPS10 (ribosomal protein S10)
- RPL26 (ribosomal protein L26)
- RPL34 (ribosomal protein L34)
- NAP1L1 (nucleosome assembly protein 1 like 1)
- ARFGAP3 (ARF GTPase activating protein 3)
- PFKFB4 (6-phosphofructo-2-kinase/fructose-2,6-biphosphatase 4)
- KAZN (kazrin, periplakin interacting protein)
- IGFBP7 (insulin like growth factor binding protein 7)
- RPL36 (ribosomal protein L36)
- DIAPH2 (diaphanous related formin 2)
- BTG1 (BTG anti-proliferation factor 1)
- AGAP1 (ArfGAP with GTPase domain, ankyrin repeat and PH domain 1)
- AFF3 (ALF transcription elongation factor 3)
- CDK13 (cyclin dependent kinase 13)
- LRRC7 (leucine rich repeat containing 7)
- RPLP1 (ribosomal protein lateral stalk subunit P1)
- FBXO32 (F-box protein 32)
- SLC38A1 (solute carrier family 38 member 1)
- FAM20C (FAM20C golgi associated secretory pathway kinase)
- GNB1 (G protein subunit beta 1)
- UBE2E2 (ubiquitin conjugating enzyme E2 E2)
- TUBB (tubulin beta class I)
- SENP6 (SUMO specific peptidase 6)
- CUX1 (cut like homeobox 1)
- DENND5B (DENN domain containing 5B)
- LSAMP (limbic system associated membrane protein)
- S100A9 (S100 calcium binding protein A9)
- RPL5 (ribosomal protein L5)
- KDM3A (lysine demethylase 3A)
- SPDYA (speedy/RINGO cell cycle regulator family member A)
- RPS21 (ribosomal protein S21)
- TMSB10 (thymosin beta 10)
- BNC2 (basonuclin zinc finger protein 2)
- TGFB1 (transforming growth factor beta 1)
- UQCRB (ubiquinol-cytochrome c reductase binding protein)
